# CPC014 HA1E 6H-geldanamycin-10.0

Organism: Homo sapiens
Source: Enrichr library LINCS L1000 Chem Pert
Set type: genes differentially expressed after treatment with a drug or compound
Resource: https://clue.io/

Up-regulated or higher (119):
ACD, ADRA2C, AKAP8L, AKAP9, AMZ2, ANK1, ANKRD12, ATP11B, ATP2B2, ATP2C1, BSPRY, C5, CASKIN2, CD81, CDH3, CDHR1, CENPC, CEP72, CLCN7, CLN3, CORO1A, CPNE6, CRYGB, CRYGC, DBP,
DECR2, DICER1, DIMT1, DNMT1, DVL1, EML3, EP300, EPN2, ERC2, ERLIN1, FNBP1, FPGS, GNB5, HAX1, HBB, HEY1, HSP90B1, HSPA1L, HSPH1, ICAM1, IGHM, IL17RC, IL22RA1, ITCH, ITGA10,
ITGB3, KCND3, KDM5B, LMF2, MELK, MNAT1, NPEPL1, NQO2, NR4A2, NREP, OGG1, PDE4DIP, PHGDH, PHKA1, PKLR, PLP1, PLS3, PLSCR2, PLXDC1, PLXNA1, PLXNB1, PODXL, POLR2J, POLR3F, POP5,
PPP1R14B, PRX, PTK2B, PTMA, REEP4, RFPL2, RFX1, RGS5, RIMS2, RNASEH2A, RPA1, RPA2, RPL18, RPL31, RREB1, SERPINB13, SERPINB3, SFRP1, SIKE1, SLC22A1, SLC29A1, SLC30A10, SLC35E2A, SLC38A6, SLC38A7,
SLC3A2, SNAPC3, SOD2, SOX11, SPINK2, SPPL2B, SQLE, SRC, SRGN, SRPK3, SSTR3, TADA3, TCF7, TRPM3, UBE3B, UCP3, VEGFA, ZNF451, ZNF586

Down-regulated or lower (79):
- CACNA1I (calcium voltage-gated channel subunit alpha1 I)
- ERG (ETS transcription factor ERG)
- PAFAH1B1 (platelet activating factor acetylhydrolase 1b regulatory subunit 1)
- CALU (calumenin)
- CMPK1 (cytidine/uridine monophosphate kinase 1)
- CCNB1 (cyclin B1)
- ARID5B (AT-rich interaction domain 5B)
- GNA11 (G protein subunit alpha 11)
- ATN1 (atrophin 1)
- ASMT (acetylserotonin O-methyltransferase)
- CENPS (centromere protein S)
- CEP85 (centrosomal protein 85)
- ZNF232 (zinc finger protein 232)
- DLEC1 (DLEC1 cilia and flagella associated protein)
- ATP6V0E2 (ATPase H+ transporting V0 subunit e2)
- ATOX1 (antioxidant 1 copper chaperone)
- FOXG1 (forkhead box G1)
- LDAH (lipid droplet associated hydrolase)
- BZW1 (basic leucine zipper and W2 domains 1)
- DHRS12 (dehydrogenase/reductase 12)
- ATF4 (activating transcription factor 4)
- DCT (dopachrome tautomerase)
- EPOR (erythropoietin receptor)
- CDC42BPA (CDC42 binding protein kinase alpha)
- ABCA6 (ATP binding cassette subfamily A member 6)
- HLA-DRA (major histocompatibility complex, class II, DR alpha)
- MTCL1 (microtubule crosslinking factor 1)
- CACNB1 (calcium voltage-gated channel auxiliary subunit beta 1)
- DDR1 (discoidin domain receptor tyrosine kinase 1)
- AOX1 (aldehyde oxidase 1)
- APBA1 (amyloid beta precursor protein binding family A member 1)
- DDX3X (DEAD-box helicase 3 X-linked)
- CETN3 (centrin 3)
- DPP3 (dipeptidyl peptidase 3)
- RECK (reversion inducing cysteine rich protein with kazal motifs)
- CDC25B (cell division cycle 25B)
- ATP2A3 (ATPase sarcoplasmic/endoplasmic reticulum Ca2+ transporting 3)
- PSMD9 (proteasome 26S subunit, non-ATPase 9)
- GNL3L (G protein nucleolar 3 like)
- PRKAR1A (protein kinase cAMP-dependent type I regulatory subunit alpha)
- WASHC4 (WASH complex subunit 4)
- MAPKAPK2 (MAPK activated protein kinase 2)
- GTF2E2 (general transcription factor IIE subunit 2)
- PRKAR1B (protein kinase cAMP-dependent type I regulatory subunit beta)
- ADCK2 (aarF domain containing kinase 2)
- AP1M2 (adaptor related protein complex 1 subunit mu 2)
- FZD7 (frizzled class receptor 7)
- ADAMTS7 (ADAM metallopeptidase with thrombospondin type 1 motif 7)
- FXYD6 (FXYD domain containing ion transport regulator 6)
- ACTL7A (actin like 7A)
- CD69 (CD69 molecule)
- DNAJB5 (DnaJ heat shock protein family (Hsp40) member B5)
- CARMIL1 (capping protein regulator and myosin 1 linker 1)
- DMWD (DM1 locus, WD repeat containing)
- NUS1P3 (NUS1 pseudogene 3)
- FUT9 (fucosyltransferase 9)
- ART3 (ADP-ribosyltransferase 3 (inactive))
- GAPDH (glyceraldehyde-3-phosphate dehydrogenase)
- AMDHD2 (amidohydrolase domain containing 2)
- CCDC181 (coiled-coil domain containing 181)
- DLK2 (delta like non-canonical Notch ligand 2)
- HLA-DOA (major histocompatibility complex, class II, DO alpha)
- ATP6V1D (ATPase H+ transporting V1 subunit D)
- CPNE3 (copine 3)
- HNRNPM (heterogeneous nuclear ribonucleoprotein M)
- BLVRB (biliverdin reductase B)
- DKK3 (dickkopf Wnt signaling pathway inhibitor 3)
- DUSP1 (dual specificity phosphatase 1)
- ARPP19 (cAMP regulated phosphoprotein 19)
- ARID1A (AT-rich interaction domain 1A)
- BIRC3 (baculoviral IAP repeat containing 3)
- RPP38 (ribonuclease P/MRP subunit p38)
- ADD3 (adducin 3)
- AOAH (acyloxyacyl hydrolase)
- ADM (adrenomedullin)
- GAPVD1 (GTPase activating protein and VPS9 domains 1)
- CCL5 (C-C motif chemokine ligand 5)
- EVA1B (eva-1 homolog B)
- B4GALT7 (beta-1,4-galactosyltransferase 7)
